Organism: Homo sapiens
Source: Enrichr library Old CMAP
Set type: genes differentially expressed after treatment with a drug or compound
Resource: http://www.broadinstitute.org/cmap/

Up-regulated or higher (100):
- NEURL1 (neuralized E3 ubiquitin protein ligase 1)
- MMP3 (matrix metallopeptidase 3)
- GK3 (glycerol kinase 3)
- RARA (retinoic acid receptor alpha)
- ACTA2 (actin alpha 2, smooth muscle)
- IQSEC1 (IQ motif and Sec7 domain ArfGEF 1)
- LPAR1 (lysophosphatidic acid receptor 1)
- AMDHD2 (amidohydrolase domain containing 2)
- LILRB3 (leukocyte immunoglobulin like receptor B3)
- KLHL26 (kelch like family member 26)
- DNAAF1 (dynein axonemal assembly factor 1)
- TMEM63A (transmembrane protein 63A)
- LAIR2 (leukocyte associated immunoglobulin like receptor 2)
- NTSR1 (neurotensin receptor 1)
- TUBD1 (tubulin delta 1)
- SLC12A8 (solute carrier family 12 member 8)
- NEB (nebulin)
- HLA-DRB1 (major histocompatibility complex, class II, DR beta 1)
- RTL8A (retrotransposon Gag like 8A)
- MRTFA (myocardin related transcription factor A)
- ZNF75D (zinc finger protein 75D)
- SETD1A (SET domain containing 1A, histone lysine methyltransferase)
- SRD5A1 (steroid 5 alpha-reductase 1)
- H2BC17 (H2B clustered histone 17)
- PAK1 (p21 (RAC1) activated kinase 1)
- SIRT3 (sirtuin 3)
- GPR153 (G protein-coupled receptor 153)
- TBC1D19 (TBC1 domain family member 19)
- PCDHGB5 (protocadherin gamma subfamily B, 5)
- RSU1 (Ras suppressor protein 1)
- CAP2 (cyclase associated actin cytoskeleton regulatory protein 2)
- TMEM183A (transmembrane protein 183A)
- ATG3 (autophagy related 3)
- RUNX1 (RUNX family transcription factor 1)
- DAPK1 (death associated protein kinase 1)
- ST8SIA5 (ST8 alpha-N-acetyl-neuraminide alpha-2,8-sialyltransferase 5)
- TULP3 (TUB like protein 3)
- BMAL1 (basic helix-loop-helix ARNT like 1)
- SNAPC5 (small nuclear RNA activating complex polypeptide 5)
- RPL23AP32 (ribosomal protein L23a pseudogene 32)
- TRPV1 (transient receptor potential cation channel subfamily V member 1)
- EDRF1 (erythroid differentiation regulatory factor 1)
- PRR15L (proline rich 15 like)
- FCER2 (Fc epsilon receptor II)
- CCR2 (C-C motif chemokine receptor 2)
- JUND (JunD proto-oncogene, AP-1 transcription factor subunit)
- PHC1 (polyhomeotic homolog 1)
- SEMA3G (semaphorin 3G)
- PACS2 (phosphofurin acidic cluster sorting protein 2)
- H2AC17 (H2A clustered histone 17)
- EPS8L1 (EPS8 signaling adaptor L1)
- ITGB7 (integrin subunit beta 7)
- MPZ (myelin protein zero)
- CYRIA (CYFIP related Rac1 interactor A)
- ARHGAP32 (Rho GTPase activating protein 32)
- MMP19 (matrix metallopeptidase 19)
- USP12 (ubiquitin specific peptidase 12)
- GLE1 (GLE1 RNA export mediator)
- PLSCR3 (phospholipid scramblase 3)
- TAS2R1 (taste 2 receptor member 1)
- KLF6 (KLF transcription factor 6)
- AMBRA1 (autophagy and beclin 1 regulator 1)
- DAB2 (DAB adaptor protein 2)
- TRIM23 (tripartite motif containing 23)
- FLNB (filamin B)
- ARIH2 (ariadne RBR E3 ubiquitin protein ligase 2)
- ATP1A2 (ATPase Na+/K+ transporting subunit alpha 2)
- INPP5K (inositol polyphosphate-5-phosphatase K)
- SVEP1 (sushi, von Willebrand factor type A, EGF and pentraxin domain containing 1)
- THBS3 (thrombospondin 3)
- OPCML (opioid binding protein/cell adhesion molecule like)
- TNS1 (tensin 1)
- TSPAN2 (tetraspanin 2)
- FBXL7 (F-box and leucine rich repeat protein 7)
- ZNF695 (zinc finger protein 695)
- COLQ (collagen like tail subunit of asymmetric acetylcholinesterase)
- SMPD1 (sphingomyelin phosphodiesterase 1)
- SERPINA5 (serpin family A member 5)
- SGSM2 (small G protein signaling modulator 2)
- TMT1A (thiol methyltransferase 1A)
- PRKDC (protein kinase, DNA-activated, catalytic subunit)
- CYP1B1 (cytochrome P450 family 1 subfamily B member 1)
- PDLIM7 (PDZ and LIM domain 7)
- PICALM (phosphatidylinositol binding clathrin assembly protein)
- PVR (PVR cell adhesion molecule)
- REPS2 (RALBP1 associated Eps domain containing 2)
- PLK3 (polo like kinase 3)
- CACTIN (cactin, spliceosome C complex subunit)
- CYLC1 (cylicin 1)
- PLD1 (phospholipase D1)
- HFE (homeostatic iron regulator)
- RPAIN (RPA interacting protein)
- WNT6 (Wnt family member 6)
- NFIB (nuclear factor I B)
- MSRB2 (methionine sulfoxide reductase B2)
- ENTPD7 (ectonucleoside triphosphate diphosphohydrolase 7)
- RPL35A (ribosomal protein L35a)
- RGS5 (regulator of G protein signaling 5)
- FLRT2 (fibronectin leucine rich transmembrane protein 2)
- LOC339290

Down-regulated or lower (100):
PIGT, PNOC, SNHG20, NLRX1, CAPN1, XKR8, CPPED1, USP5, TOGARAM1, KBTBD4, TASP1, RNF122, BCL7B, KMT5A, ZNF675, FBXW4, PTGES2, FOXN2, MACF1, DBR1, ZNF140, IFITM3, WBP1L, LTB, RPAP1,
NABP2, TMA16, PRRG4, GPR65, ARHGAP4, TCTA, PRR14L, ALPK1, RNASEL, GNL1, SIPA1, ZNF324, PIEZO1, PARG, ZNF813, LOC220594, ATP6V0E2, TAOK1, RGL1, POLR3F, GPR85, MFHAS1, SCML2, CCZ1B, ASB7,
SPATS2, TUBA3C, RWDD3, SERTAD3, FAM53B, ABCA11P, SRD5A3, TMEM254, CHAC1, PIP5K1C, TNFSF13, AGBL5, ZNF16, PEPD, PIP4K2C, IFI6, MX2, BAG4, PROS1, TEDC2, ADAM23, ZNF212, NOL12, ZBED1, DAAM1,
ZNF665, MBTD1, CHMP7, MAPKBP1, NDUFAF7, STARD8, C11orf71, NOL6, ZMYM3, CLUH, FANCC, ACVR1, XRCC1, ARMC7, CORO7, TMBIM1, ZBTB39, FGL2, ARID4A, GRWD1, CLEC4E, CLEC7A, ATG16L1, RAD54L2, GSTCD

Set: chlorpromazine-1158
